CPC006 H1299 6H-px12-30.0
Homo sapiens, Enrichr library LINCS L1000 Chem Pert

Set type: genes differentially expressed after treatment with a drug or compound
Resource: https://clue.io/

Up-regulated or higher (81):
- EPAS1 (endothelial PAS domain protein 1)
- KCNJ12 (potassium inwardly rectifying channel subfamily J member 12)
- COL10A1 (collagen type X alpha 1 chain)
- CCT8 (chaperonin containing TCP1 subunit 8)
- IGFBP1 (insulin like growth factor binding protein 1)
- KIF5C (kinesin family member 5C)
- ZWINT (ZW10 interacting kinetochore protein)
- DERA (deoxyribose-phosphate aldolase)
- PSORS1C2 (psoriasis susceptibility 1 candidate 2)
- FBP2 (fructose-bisphosphatase 2)
- NQO2 (N-ribosyldihydronicotinamide:quinone dehydrogenase 2)
- KXD1 (KxDL motif containing 1)
- INVS (inversin)
- KIAA0753 (KIAA0753)
- RFX5 (regulatory factor X5)
- ALDH3B2 (aldehyde dehydrogenase 3 family member B2)
- UBQLN2 (ubiquilin 2)
- SLC5A6 (solute carrier family 5 member 6)
- L1CAM (L1 cell adhesion molecule)
- PTK2B (protein tyrosine kinase 2 beta)
- NOL3 (nucleolar protein 3)
- SYNGR3 (synaptogyrin 3)
- DNTTIP2 (deoxynucleotidyltransferase terminal interacting protein 2)
- DBH (dopamine beta-hydroxylase)
- ITGB2 (integrin subunit beta 2)
- IL13RA1 (interleukin 13 receptor subunit alpha 1)
- ZNF148 (zinc finger protein 148)
- GNG5 (G protein subunit gamma 5)
- PPAN (peter pan homolog)
- BCLAF1 (BCL2 associated transcription factor 1)
- DICER1 (dicer 1, ribonuclease III)
- CARMIL1 (capping protein regulator and myosin 1 linker 1)
- PTMA (prothymosin alpha)
- RASGRF1 (Ras protein specific guanine nucleotide releasing factor 1)
- GFAP (glial fibrillary acidic protein)
- AKAP9 (A-kinase anchoring protein 9)
- AAK1 (AP2 associated kinase 1)
- ELAC2 (elaC ribonuclease Z 2)
- FASTKD5 (FASTK mitochondrial RNA regulator 5)
- UTP25 (UTP25 small subunit processome component)
- MTHFD2 (methylenetetrahydrofolate dehydrogenase (NADP+ dependent) 2, methenyltetrahydrofolate cyclohydrolase)
- ZNHIT2 (zinc finger HIT-type containing 2)
- TCERG1 (transcription elongation regulator 1)
- RPL31 (ribosomal protein L31)
- PHKB (phosphorylase kinase regulatory subunit beta)
- BMP7 (bone morphogenetic protein 7)
- RPAIN (RPA interacting protein)
- SUB1 (SUB1 regulator of transcription)
- CHD8 (chromodomain helicase DNA binding protein 8)
- ITGB3 (integrin subunit beta 3)
- CA12 (carbonic anhydrase 12)
- JADE2 (jade family PHD finger 2)
- EPHA3 (EPH receptor A3)
- SLC38A7 (solute carrier family 38 member 7)
- AQP1 (aquaporin 1 (Colton blood group))
- FAM149B1 (family with sequence similarity 149 member B1)
- AASS (aminoadipate-semialdehyde synthase)
- NIPSNAP1 (nipsnap homolog 1)
- SPDL1 (spindle apparatus coiled-coil protein 1)
- ARL6IP4 (ARF like GTPase 6 interacting protein 4)
- RNF34 (ring finger protein 34)
- CROCC (ciliary rootlet coiled-coil, rootletin)
- LILRB3 (leukocyte immunoglobulin like receptor B3)
- APEH (acylaminoacyl-peptide hydrolase)
- LAP3 (leucine aminopeptidase 3)
- ANKRA2 (ankyrin repeat family A member 2)
- APOE (apolipoprotein E)
- ZNF783 (zinc finger protein 783)
- CYP3A43 (cytochrome P450 family 3 subfamily A member 43)
- RFC2 (replication factor C subunit 2)
- ADA (adenosine deaminase)
- HSPA8 (heat shock protein family A (Hsp70) member 8)
- CBR3 (carbonyl reductase 3)
- EFCAB11 (EF-hand calcium binding domain 11)
- SLC19A4P (solute carrier family 19 member 4, pseudogene)
- ASMT (acetylserotonin O-methyltransferase)
- EEF1E1 (eukaryotic translation elongation factor 1 epsilon 1)
- SLC27A3 (solute carrier family 27 member 3)
- CDC40 (cell division cycle 40)
- CNOT8 (CCR4-NOT transcription complex subunit 8)
- GPC1 (glypican 1)

Down-regulated or lower (67):
- ABHD2 (abhydrolase domain containing 2, acylglycerol lipase)
- ABHD6 (abhydrolase domain containing 6, acylglycerol lipase)
- ACOX1 (acyl-CoA oxidase 1)
- ADCK2 (aarF domain containing kinase 2)
- AFF1 (ALF transcription elongation factor 1)
- AGPAT1 (1-acylglycerol-3-phosphate O-acyltransferase 1)
- AIMP2 (aminoacyl tRNA synthetase complex interacting multifunctional protein 2)
- ALDH3B1 (aldehyde dehydrogenase 3 family member B1)
- ALDH4A1 (aldehyde dehydrogenase 4 family member A1)
- ALPG (alkaline phosphatase, germ cell)
- AP2S1 (adaptor related protein complex 2 subunit sigma 1)
- APLNR (apelin receptor)
- ARIH2 (ariadne RBR E3 ubiquitin protein ligase 2)
- ARL4C (ARF like GTPase 4C)
- ATP8B2 (ATPase phospholipid transporting 8B2)
- B4GALT1 (beta-1,4-galactosyltransferase 1)
- BABAM2 (BRISC and BRCA1 A complex member 2)
- BIRC2 (baculoviral IAP repeat containing 2)
- BTN3A1 (butyrophilin subfamily 3 member A1)
- C6orf62 (chromosome 6 open reading frame 62)
- CD164 (CD164 molecule)
- CD3E (CD3 epsilon subunit of T-cell receptor complex)
- CDADC1 (cytidine and dCMP deaminase domain containing 1)
- COPB2 (coat protein complex I subunit beta 2)
- CREBBP (CREB binding lysine acetyltransferase)
- CREG1 (cellular repressor of E1A stimulated genes 1)
- CTNNA1 (catenin alpha 1)
- CYSLTR1 (cysteinyl leukotriene receptor 1)
- DAG1 (dystroglycan 1)
- DAXX (death domain associated protein)
- DDX17 (DEAD-box helicase 17)
- DEFB1 (defensin beta 1)
- DNASE1 (deoxyribonuclease 1)
- DPT (dermatopontin)
- DSP (desmoplakin)
- DTX2 (deltex E3 ubiquitin ligase 2)
- DUSP3 (dual specificity phosphatase 3)
- EGFR (epidermal growth factor receptor)
- ELAVL1 (ELAV like RNA binding protein 1)
- ELF5 (E74 like ETS transcription factor 5)
- ERVMER34-1 (endogenous retrovirus group MER34 member 1, envelope)
- FDPS (farnesyl diphosphate synthase)
- FTSJ1 (FtsJ RNA 2'-O-methyltransferase 1)
- GNAS (GNAS complex locus)
- GNAT1 (G protein subunit alpha transducin 1)
- GNPDA1 (glucosamine-6-phosphate deaminase 1)
- GZMK (granzyme K)
- HMGN5 (high mobility group nucleosome binding domain 5)
- IDH1 (isocitrate dehydrogenase (NADP(+)) 1)
- ISL1 (ISL LIM homeobox 1)
- ITGB4 (integrin subunit beta 4)
- KDSR (3-ketodihydrosphingosine reductase)
- LARP1 (La ribonucleoprotein 1, translational regulator)
- MAP3K4 (mitogen-activated protein kinase kinase kinase 4)
- MINDY1 (MINDY lysine 48 deubiquitinase 1)
- MYO9B (myosin IXB)
- NGRN (neugrin, neurite outgrowth associated)
- NPR2 (natriuretic peptide receptor 2)
- NSMAF (neutral sphingomyelinase activation associated factor)
- PCM1 (pericentriolar material 1)
- PHKA1 (phosphorylase kinase regulatory subunit alpha 1)
- PLPP3 (phospholipid phosphatase 3)
- PPP1R16B (protein phosphatase 1 regulatory subunit 16B)
- PPP2R5D (protein phosphatase 2 regulatory subunit B'delta)
- SFN (stratifin)
- TRAPPC3 (trafficking protein particle complex subunit 3)
- ZNF318 (zinc finger protein 318)
